Organism: Homo sapiens
Source: Harmonizome dataset Tahoe Therapeutics Tahoe 100M Perturbation Atlas
Set type: drug perturbation
Association: gene-drug perturbation associations by differential expression of gene following drug perturbation
Measurement: gene expression by RNA-seq

Increased expression (100):
- FN1 (fibronectin 1)
- HMGA2 (high mobility group AT-hook 2)
- COL6A2 (collagen type VI alpha 2 chain)
- ATP13A3 (ATPase 13A3)
- NDRG1 (N-myc downstream regulated 1)
- ADAMTS6 (ADAM metallopeptidase with thrombospondin type 1 motif 6)
- TRIO (trio Rho guanine nucleotide exchange factor)
- P4HB (prolyl 4-hydroxylase subunit beta)
- DST (dystonin)
- LOX (lysyl oxidase)
- JARID2 (jumonji and AT-rich interaction domain containing 2)
- EEF2 (eukaryotic translation elongation factor 2)
- COL6A1 (collagen type VI alpha 1 chain)
- BNIP3L (BCL2 interacting protein 3 like)
- GBE1 (1,4-alpha-glucan branching enzyme 1)
- SPAG9 (sperm associated antigen 9)
- ADM (adrenomedullin)
- MMAB (metabolism of cobalamin associated B)
- VEGFA (vascular endothelial growth factor A)
- ARHGAP21 (Rho GTPase activating protein 21)
- MYH9 (myosin heavy chain 9)
- AKAP12 (A-kinase anchoring protein 12)
- GOLGA4 (golgin A4)
- STC1 (stanniocalcin 1)
- TTC3 (tetratricopeptide repeat domain 3)
- FMNL2 (formin like 2)
- HERC4 (HECT and RLD domain containing E3 ubiquitin protein ligase 4)
- KCNMA1 (potassium calcium-activated channel subfamily M alpha 1)
- MMP12 (matrix metallopeptidase 12)
- ABCA1 (ATP binding cassette subfamily A member 1)
- ASAP1 (ArfGAP with SH3 domain, ankyrin repeat and PH domain 1)
- TNS1 (tensin 1)
- SGIP1 (SH3GL interacting endocytic adaptor 1)
- FBN1 (fibrillin 1)
- SEPTIN9 (septin 9)
- SIPA1L3 (signal induced proliferation associated 1 like 3)
- MCL1 (MCL1 apoptosis regulator, BCL2 family member)
- EEF1A1 (eukaryotic translation elongation factor 1 alpha 1)
- REV3L (REV3 like, DNA directed polymerase zeta catalytic subunit)
- MYO10 (myosin X)
- FNDC3A (fibronectin type III domain containing 3A)
- MSN (moesin)
- COL6A3 (collagen type VI alpha 3 chain)
- RUNX1 (RUNX family transcription factor 1)
- TMEM165 (transmembrane protein 165)
- TMF1 (TATA element modulatory factor 1)
- ITPR1 (inositol 1,4,5-trisphosphate receptor type 1)
- NAV1 (neuron navigator 1)
- COG6 (component of oligomeric golgi complex 6)
- LOXL2 (lysyl oxidase like 2)
- TIMP2 (TIMP metallopeptidase inhibitor 2)
- DUSP10 (dual specificity phosphatase 10)
- ZCCHC7 (zinc finger CCHC-type containing 7)
- RABGEF1 (RAB guanine nucleotide exchange factor 1)
- UBR4 (ubiquitin protein ligase E3 component n-recognin 4)
- PDE3A (phosphodiesterase 3A)
- MEIS1 (Meis homeobox 1)
- UBA6 (ubiquitin like modifier activating enzyme 6)
- STAT3 (signal transducer and activator of transcription 3)
- NGLY1 (N-glycanase 1)
- HIVEP2 (HIVEP zinc finger 2)
- PITPNC1 (phosphatidylinositol transfer protein cytoplasmic 1)
- FGFR1 (fibroblast growth factor receptor 1)
- SEMA5A (semaphorin 5A)
- RND3 (Rho family GTPase 3)
- RAI14 (retinoic acid induced 14)
- CEMIP (cell migration inducing hyaluronidase 1)
- SBF2 (SET binding factor 2)
- PRRX1 (paired related homeobox 1)
- FNIP1 (folliculin interacting protein 1)
- PDXDC1 (pyridoxal dependent decarboxylase domain containing 1)
- TRPC4 (transient receptor potential cation channel subfamily C member 4)
- SETD5 (SET domain containing 5)
- CHD1 (chromodomain helicase DNA binding protein 1)
- HIPK2 (homeodomain interacting protein kinase 2)
- KDM4C (lysine demethylase 4C)
- VEGFC (vascular endothelial growth factor C)
- TGFBI (transforming growth factor beta induced)
- CEP350 (centrosomal protein 350)
- DNER (delta/notch like EGF repeat containing)
- AMPD3 (adenosine monophosphate deaminase 3)
- PRRC2C (proline rich coiled-coil 2C)
- SLIT2 (slit guidance ligand 2)
- KIRREL1 (kirre like nephrin family adhesion molecule 1)
- SLC5A3 (solute carrier family 5 member 3)
- SPARC (secreted protein acidic and cysteine rich)
- ADAM9 (ADAM metallopeptidase domain 9)
- NOTCH2 (notch receptor 2)
- PPP1R15A (protein phosphatase 1 regulatory subunit 15A)
- HNRNPC (heterogeneous nuclear ribonucleoprotein C)
- SEC31A (SEC31 homolog A, COPII component)
- DYNC1H1 (dynein cytoplasmic 1 heavy chain 1)
- RASSF8 (Ras association domain family member 8)
- KMT2E (lysine methyltransferase 2E (inactive))
- ANKRD28 (ankyrin repeat domain 28)
- FAM219A (family with sequence similarity 219 member A)
- RBPJ (recombination signal binding protein for immunoglobulin kappa J region)
- KMT2C (lysine methyltransferase 2C)
- SUCO (SUN domain containing ossification factor)
- C1D (C1D nuclear receptor corepressor)

Decreased expression (100):
- HSPA5 (heat shock protein family A (Hsp70) member 5)
- VIM (vimentin)
- COL1A1 (collagen type I alpha 1 chain)
- INHBA (inhibin subunit beta A)
- HSP90B1 (heat shock protein 90 beta family member 1)
- GAPDH (glyceraldehyde-3-phosphate dehydrogenase)
- TPT1 (tumor protein, translationally-controlled 1)
- PTMA (prothymosin alpha)
- FTL (ferritin light chain)
- AHNAK (AHNAK nucleoprotein)
- RPS24 (ribosomal protein S24)
- RPL23 (ribosomal protein L23)
- RPL35A (ribosomal protein L35a)
- TMSB10 (thymosin beta 10)
- MT2A (metallothionein 2A)
- DCBLD2 (discoidin, CUB and LCCL domain containing 2)
- HSP90AA1 (heat shock protein 90 alpha family class A member 1)
- CANX (calnexin)
- NALF1 (NALCN channel auxiliary factor 1)
- MDM2 (MDM2 proto-oncogene)
- HNRNPA2B1 (heterogeneous nuclear ribonucleoprotein A2/B1)
- ASPH (aspartate beta-hydroxylase)
- TM4SF1 (transmembrane 4 L six family member 1)
- S100A6 (S100 calcium binding protein A6)
- GREM1 (gremlin 1, DAN family BMP antagonist)
- RPLP1 (ribosomal protein lateral stalk subunit P1)
- TIMP1 (TIMP metallopeptidase inhibitor 1)
- RPS13 (ribosomal protein S13)
- RPL9 (ribosomal protein L9)
- ALCAM (activated leukocyte cell adhesion molecule)
- DLG1 (discs large MAGUK scaffold protein 1)
- ANXA2 (annexin A2)
- RPL34 (ribosomal protein L34)
- PDE4B (phosphodiesterase 4B)
- RPS6 (ribosomal protein S6)
- H1-0 (H1.0 linker histone)
- RPS8 (ribosomal protein S8)
- RPS23 (ribosomal protein S23)
- SLC38A2 (solute carrier family 38 member 2)
- CALD1 (caldesmon 1)
- YWHAB (tyrosine 3-monooxygenase/tryptophan 5-monooxygenase activation protein beta)
- ARL6IP1 (ARL6 interacting reticulophagy regulator 1)
- TPI1 (triosephosphate isomerase 1)
- S100A10 (S100 calcium binding protein A10)
- NUCKS1 (nuclear casein kinase and cyclin dependent kinase substrate 1)
- TM9SF3 (transmembrane 9 superfamily member 3)
- HMGB1 (high mobility group box 1)
- RTN4 (reticulon 4)
- IER3 (immediate early response 3)
- ENO1 (enolase 1)
- COL1A2 (collagen type I alpha 2 chain)
- YWHAZ (tyrosine 3-monooxygenase/tryptophan 5-monooxygenase activation protein zeta)
- TFPI (tissue factor pathway inhibitor)
- RPL12 (ribosomal protein L12)
- VDAC1 (voltage dependent anion channel 1)
- TXNRD1 (thioredoxin reductase 1)
- RRBP1 (ribosome binding protein 1)
- RPS19 (ribosomal protein S19)
- RPL19 (ribosomal protein L19)
- KLF6 (KLF transcription factor 6)
- YBX1 (Y-box binding protein 1)
- PDIA4 (protein disulfide isomerase family A member 4)
- RPS27A (ribosomal protein S27a)
- CALU (calumenin)
- LGALS1 (galectin 1)
- RPL32 (ribosomal protein L32)
- EIF1 (eukaryotic translation initiation factor 1)
- PNRC1 (proline rich nuclear receptor coactivator 1)
- CALM1 (calmodulin 1)
- RPLP0 (ribosomal protein lateral stalk subunit P0)
- RPS15 (ribosomal protein S15)
- RPS21 (ribosomal protein S21)
- CENPF (centromere protein F)
- CALR (calreticulin)
- RPS25 (ribosomal protein S25)
- RPL31 (ribosomal protein L31)
- ARF1 (ARF GTPase 1)
- SH3BGRL3 (SH3 domain binding glutamate rich protein like 3)
- PPIB (peptidylprolyl isomerase B)
- S100A9 (S100 calcium binding protein A9)
- EIF4A1 (eukaryotic translation initiation factor 4A1)
- H3-3B (H3.3 histone B)
- BIRC2 (baculoviral IAP repeat containing 2)
- MAP4K4 (mitogen-activated protein kinase kinase kinase kinase 4)
- UBC (ubiquitin C)
- PPP2CA (protein phosphatase 2 catalytic subunit alpha)
- MORF4L2 (mortality factor 4 like 2)
- ADGRB3 (adhesion G protein-coupled receptor B3)
- ARPC2 (actin related protein 2/3 complex subunit 2)
- SLC38A1 (solute carrier family 38 member 1)
- COL4A2 (collagen type IV alpha 2 chain)
- CCDC47 (coiled-coil domain containing 47)
- ZBTB20 (zinc finger and BTB domain containing 20)
- YME1L1 (YME1 like 1 ATPase)
- MYL12B (myosin light chain 12B)
- CAP1 (cyclase associated actin cytoskeleton regulatory protein 1)
- DDX5 (DEAD-box helicase 5)
- AFF4 (ALF transcription elongation factor 4)
- RPL27 (ribosomal protein L27)
- RPLP2 (ribosomal protein lateral stalk subunit P2)

Set: Omeprazole (sodium)_hTERT-HPNE
Omeprazole (sodium) perturbation in hTERT-HPNE cell line (Tahoe Therapeutics)
